# TNFRSF10D

Organism: Homo sapiens
Source: CM4AI KOLF21J CRISPRi Gene Perturbation Atlas, Harmonizome

Up-regulated genes (255):
A4GALT, ACADL, ACVRL1, ADAM20, ADAM29, ADAMTS18, ADAMTSL5, ADGRE3, ADH1A, ALDH3B1, AMER2, AQP6, ATG101, ATOH7, BOLL, C19orf38, C1orf141, C1orf202, C20orf202, C2orf78, C5AR1, C8A, CACNG2, CACNG3, CALCA,
CARD6, CATSPER3, CATSPERZ, CBX8, CCDC144A, CCP110, CD86, CD8B, CDH10, CERT1, CFAP47, CH25H, CHL1, CHRNA1, CIAO2B, CLEC7A, COL6A6, CRB1, CREB3L2, CSTF2, CT55, CXCR5, DACT3, DDX31, DEPP1,
DGAT2L6, DLX4, DMKN, DMP1, DMRT1, DNAH8, DNAI3, DRC1, EIF5, EMP1, ENGASE, ERICH6, EVPLL, FADD, FAM221B, FAM229A, FAM9B, FMO2, FMO3, FOXP3, FOXP4, FUT3, FUT8, FZD9, GABRD,
GALK2, GATA1, GATA2, GBP2, GBP6, GCSH, GDF10, GJA3, GLIPR1, GLRA3, GPR12, GPR61, GPR75, GPRC5C, GRK1, H1-6, H2BW2, H3-7, HAMP, HES7, HHEX, HJV, HPCAL4, HSD17B1, IER5L,
IFNAR2, IL2RA, INAFM1, IRAG2, IRF8, ITGAX, KCNA6, KCNH3, KCNN1, KIRREL2, KLHL35, KLK11, KPNA7, KY, LAMB3, LAMB4, LANCL3, LGALS12, LGALS9, LIME1, LKAAEAR1, LOC124901449, LPA, LRRC32, LRRC43,
LTB, LYL1, MALSU1, MATCAP2, MDGA1, MEP1A, MIDEAS, MOSMO, MRAS, MTFR1L, MUC20, MYO1G, MYPN, MYZAP, NHLRC4, NOD2, NPFFR2, NR2F2, NRSN1, NSG2, NT5DC3, NT5E, NTF4, NTRK2, NTSR1,
NUDT19, OC90, OCRL, OR2F1, OR4D1, OSGIN1, PARVB, PCDHA7, PCDHGA12, PCDHGB1, PCDHGB2, PCDHGC4, PDE1B, PF4, PGR, PHOX2A, PNLDC1, POLN, POLR3GL, POM121C, PPY, PRH2, PTP4A1, RAB3IL1, RAD21L1,
RASA4B, RASL10A, RELA, RGS8, RHEBL1, RIMBP3C, ROBO1, ROBO4, RPA4, RPL3, RPL41, RPLP0, RPS19, RUNX3, S100A1, S100A2, SCX, SERPINA2, SERPINB3, SERPINB5, SIGLECL1, SIX1, SLA, SLC22A17, SLC22A6,
SLC25A19, SLC25A42, SLC26A1, SLC26A8, SLC35A3, SLC35G6, SLC39A5, SLC4A2, SMIM36, SPATA9, SPIC, SPX, SRRM1, SUMO3, SYCP1, TBX15, TBX22, TBX5, TEKT2, TFEB, TGM1, THEMIS, THPO, TIGD4, TLX3,
TMEM151A, TMEM268, TMEM45B, TMPRSS15, TMPRSS3, TNFRSF18, TNFSF15, TREML2, TRIM74, TRPM1, TSLP, TTC31, TUBA3E, TXNDC8, UBA7, UGT2A1, UPK1A, VIT, VSTM1, WDCP, WNK4, WNT10B, YEATS4, ZC3H11C, ZEB2,
ZFP57, ZMYND12, ZNF354C, ZNF37A, ZNF436
